Organism: Homo sapiens
Source: Enrichr library LINCS L1000 Chem Pert Consensus Sigs
Set type: genes differentially expressed after treatment with a drug or compound
Resource: https://maayanlab.cloud/sigcom-lincs/#/Download

Up-regulated or higher (246):
ADAT1 ISL1 ARMCX1 NPTX2 TSPOAP1 MEOX1 CD320 CAVIN3 PTER NPY ASCL1 OLFML2B SLC22A4 TGIF2 DUT NLRP2 USP6NL RPP38 ANXA1 SLC15A2 MSRB2 TSPAN1 RNF144A SSPN TBC1D9
RHOBTB1 PLA2G7 NR3C1 DPP4 SIX2 CYTL1 CRIM1 CHN1 ZNF432 CDC42 RRM2 BHLHE41 PLPPR4 PTGDS GALNT7 VAMP8 HLA-DQA1 DNALI1 HOXB2 ZNF532 CRYM NDN MEOX2 SFRP4 ACOT9
HLA-DMA LYZ AGPAT5 PCNA IL13RA2 OLFM1 DOCK4 GSDME HGF ENC1 GATA2 BEX4 GUCY1A1 TNFSF10 TIGAR NEFH MUC5AC STK39 SLC4A4 TBX3 PTN PHB2 HLA-DPB1 BBX SSBP2
SIX1 PSCA COL21A1 ZC2HC1A LGALS3BP PMEPA1 CCND2 DSE CD40 REV1 STX2 ARMCX2 IL2RG CYP1B1 ATRAID KHDRBS3 TRIM22 RDH14 PLEKHF2 ID1 SOX11 SLFN12 DCLK1 ROBO1 GPM6B
COMMD8 TOX TOB1 TMEM131 LY96 KLK3 CETN2 ATP1A2 NOTCH2NLA PNKP NME5 HLA-DOB CSF2RB MAP4K4 ZNF589 STK26 STEAP3 BST2 ID3 DNAJA3 HSPA8 EYA1 LRRC17 BRD3OS ABCC5
ZNF423 TMEM47 ITGB1BP1 RGS20 ISYNA1 CST3 RHOB NR2F2 AMD1 SLIT2 FUCA1 HHEX DCUN1D4 PDGFC PLK2 CFH ST6GALNAC2 HLA-DQB1 HEY1 HDAC9 EFHC2 SELENOP USP48 STARD7 ARL4A
ASAP2 EPHA3 IQCK ACP5 NHERF1 EIF5B IRAK3 RBP1 GNPTAB EFEMP1 GEMIN6 NUSAP1 SYT11 GSPT2 FOSB NBEA PRKD3 LUM PXDN WDTC1 KCNAB1 PON2 RYR1 CANT1 RUFY3
PCLAF FCHSD2 RAB32 KLK2 LGR5 ELK4 GOLGA8A CADM1 CHKB PIR CCN3 SLC44A4 JAG1 LEPR G3BP2 HLA-DMB WSB1 SNRNP200 DYNC2LI1 TSPYL5 MPO UGCG AKAP12 COL2A1 LTBP1
ITGA8 TSPAN13 SULT1C2 ATP10D RAP2A HLA-DPA1 CXCL11 CDKN1A SELE FAM171A1 HSPB8 MSMB TSPAN8 CYCS EEF1A2 ODC1 HMGN3 PAGE4 NCAN ABCC4 PLAC8 TAF10 TMSB15A GULP1 AKR1B1
CDK19 E2F2 LDB3 CSTA UCP2 CTSO VIM DDX21 IDI1 ADGRL4 CPA3 SLITRK5 EOGT ENTPD3 ADAM28 MMP9 SMAD1 RPS27L TXNDC9 CSGALNACT1 PFDN5

Down-regulated or lower (249):
GSTA4, SCNN1A, GPATCH8, REEP1, NAMPT, MAP7, SIRPA, GATA6, APOLD1, CD99, AMIGO2, CIAO3, ACAA1, CXCL12, GOLT1B, FXYD3, CYP4F3, STC1, AKAP9, PLIN2, NTRK2, GPRC5A, DMBT1, CCNF, POLR1D,
PRDX6, INSR, HPSE, SLPI, RALBP1, PEG3, SFRP1, STC2, CD9, PHLDA1, SPOCK2, RRAGD, SERPINA1, ST14, CTPS1, TRIB3, TLN1, PAPSS2, AGT, PSEN1, SLC2A1, PLA2G2A, LIPG, CHST7, KANK1,
TESC, S100P, RAB25, KRT18, JADE2, ARCN1, COL5A2, IGFBP5, KRT1, SPINK4, HILPDA, ASS1, DNAJB6, SFTPC, HLA-B, CYBRD1, ABLIM1, EDEM1, ZNF586, TMEM158, DKK1, TGFBR3, KRT7, SCGB1D2, ZYX,
CA12, PODXL, MMP7, LAMB1, MT1X, PROM1, EMP2, NQO2, CHGB, CMAS, BCAT1, RRBP1, RNF43, SERPINA3, CST1, CD55, CXCL3, CKB, CARTPT, SFN, OXTR, CFTR, GNMT, INHBB, PIM1,
ADH5, AKT1, ATP6V1D, NR0B1, DDIT4, PCSK1, SLC38A1, IGF2BP3, SERPINA5, P4HTM, ALOX5AP, RCAN1, SMARCD2, MPP1, SLURP1, APOD, CD163, ATP1A1, PDHX, TECR, PIP, DLK1, CDC20, ADM, RANBP9,
SLA, S100A14, KCNE4, S100A8, CEBPG, KRT8, DLD, IVNS1ABP, SLC39A8, KRT19, EIF1AY, ATF4, KYNU, CXCL2, C2CD5, VDR, NRIP1, BIRC2, KLK12, KLK6, VNN1, YES1, TFF3, CLCA1, MAL,
SINHCAF, DCAF10, PLAAT3, DOCK10, KRT14, DEFA5, SLC1A1, CRK, FASN, STK10, SLC1A3, AKR1C1, SLC7A11, DIPK1A, PPARG, IRS1, PPP2R1B, CEACAM1, MAGEA6, RCBTB1, RBPJ, GREM1, FMO2, CD8A, HOPX,
GANAB, TRPM4, CES1, EXPH5, ADORA2B, TFF1, MZB1, CDC42EP3, S100A9, BST1, SRD5A1, IGFBP4, KRT81, CD14, TRIM29, PPL, HP, INSM1, DSP, DNAJC12, FGG, CXCL8, CASP10, MAGEA3, PCK1,
ELF3, CUL4B, PTGIS, DDAH2, SLC2A3, NPTX1, PTX3, IRS2, FABP4, LOXL2, SCD, ALDH3A2, AQP3, KLK10, SNX11, LYVE1, DEFB1, PRSS8, AKR1C2, POU2AF1, PERP, BEX1, TACSTD2, PDGFRA, EPCAM,
YIPF3, CXCL1, CLEC2B, CALML3, CST4, GNAS, SLC38A2, NRN1, CD36, LRRC32, SIAH2, TLR4, RAMP1, PKIG, AADAC, VDAC1, ZBTB16, SCML1, PELI2, RAD51C, SCGB2A2, LST1, NEUROD1, GSTM3

Gene set: Trichlorofluoromethane
